# CA-66-YB17_0.1uM

Organism: Homo sapiens
Source: Harmonizome dataset NIBR DRUG-seq U2OS MoA Box Gene Expression Profiles
Set type: drug perturbation
Association: gene-drug perturbation associations by differential expression of gene following drug perturbation
Measurement: gene expression by RNA-seq

Dose=0.1uM, Flecainide, Nav1.5 (Cardiac/SkMII) Sodium Channel Blockers targeting SCN5A (Novartis, 3356)

Increased expression (4):
SPCS1, SELENOW, RPLP2, MCM5

Link: https://pubchem.ncbi.nlm.nih.gov/compound/3356
